# AC-74-UR36_0.1uM

Organism: Homo sapiens
Source: Harmonizome dataset NIBR DRUG-seq U2OS MoA Box Gene Expression Profiles
Set type: drug perturbation
Association: gene-drug perturbation associations by differential expression of gene following drug perturbation
Measurement: gene expression by RNA-seq

Dose=0.1uM, Apixaban, Known FactorXa inhibitor targeting F10 (Novartis, 10182969)

Increased expression (7):
- EEF1D (eukaryotic translation elongation factor 1 delta)
- TIMM8B (translocase of inner mitochondrial membrane 8 homolog B)
- RSL24D1 (ribosomal L24 domain containing 1)
- SERF2 (small EDRK-rich factor 2)
- RPLP1 (ribosomal protein lateral stalk subunit P1)
- IFITM3 (interferon induced transmembrane protein 3)
- SPCS1 (signal peptidase complex subunit 1)

Decreased expression (1):
- SAFB (scaffold attachment factor B)

Link: https://pubchem.ncbi.nlm.nih.gov/compound/10182969
